CPC006 U937 6H-mk-0591-80.0
Homo sapiens, Enrichr library LINCS L1000 Chem Pert

Set type: genes differentially expressed after treatment with a drug or compound
Resource: https://clue.io/

Up-regulated or higher (99):
ABAT, ABR, ACTG1, ADCY2, ADCYAP1, ADH5, AK2, ALMS1, AMDHD2, ANKRD12, AP3S2, APEH, ARHGAP25, ARL2BP, ARNT2, ASRGL1, ATXN10, BCKDK, BCL10, BTF3P11, C11ORF48, C2CD5, CA14, CALU, CAPRIN1,
CAPRIN2, CASKIN2, CBLL1, CCDC22, CCDC25, CCL18, CCL25, CCT8L2, CD81, CDH3, CDHR1, CELSR3, CEP76, CGREF1, CH25H, CHD7, CLN3, CMAS, COA1, COPS8, CPED1, CRB1, CRIM1, CYLD, DENR,
DLGAP4, DNAH9, DNAJC9, DYRK1B, EI24, ERG, ERLIN1, FAM149B1, FAM234B, FEZ2, FOSL1, GFI1, GOLGB1, GP9, GREM2, GRID2, GTF2H3, HK1, HMGA2, IFNA2, IL17RC, INVS, ITGA8, ITGB3, ITPK1,
JUN, KDM4C, KIF1B, KIF5C, KLHL26, LAMA1, MVB12B, MYCBP, NOX4, NPRL2, P2RY2, P4HA2, PPIA, PPP2R3C, PPP2R5D, PTK2B, RNF34, SMC1A, STX1A, TAF1D, TGM3, TM4SF1, TRAPPC3, TRIM13

Down-regulated or lower (85):
- AHCYL2 (adenosylhomocysteinase like 2)
- AOC2 (amine oxidase copper containing 2)
- ARL6IP1 (ARL6 interacting reticulophagy regulator 1)
- ARMH3 (armadillo like helical domain containing 3)
- ATG9A (autophagy related 9A)
- ATP2B2 (ATPase plasma membrane Ca2+ transporting 2)
- BCLAF1 (BCL2 associated transcription factor 1)
- BMP7 (bone morphogenetic protein 7)
- BRD3OS (BRD3 opposite strand)
- BSPRY (B-box and SPRY domain containing)
- CBX8 (chromobox 8)
- CCN2 (cellular communication network factor 2)
- CCT8 (chaperonin containing TCP1 subunit 8)
- CDC40 (cell division cycle 40)
- CDK10 (cyclin dependent kinase 10)
- CENPC (centromere protein C)
- CHMP6 (charged multivesicular body protein 6)
- COBLL1 (cordon-bleu WH2 repeat protein like 1)
- COG7 (component of oligomeric golgi complex 7)
- COL18A1 (collagen type XVIII alpha 1 chain)
- CR2 (complement C3d receptor 2)
- CREB3L1 (cAMP responsive element binding protein 3 like 1)
- CRTAP (cartilage associated protein)
- CSNK1A1 (casein kinase 1 alpha 1)
- DAP (death associated protein)
- DBI (diazepam binding inhibitor, acyl-CoA binding protein)
- DDAH1 (dimethylarginine dimethylaminohydrolase 1)
- DICER1 (dicer 1, ribonuclease III)
- DKK3 (dickkopf Wnt signaling pathway inhibitor 3)
- DOC2B (double C2 domain beta)
- ECEL1 (endothelin converting enzyme like 1)
- EED (embryonic ectoderm development)
- EML3 (EMAP like 3)
- EN1 (engrailed homeobox 1)
- ETF1 (eukaryotic translation termination factor 1)
- EXOSC2 (exosome component 2)
- FNBP1 (formin binding protein 1)
- GABRA6 (gamma-aminobutyric acid type A receptor subunit alpha6)
- GYG2 (glycogenin 2)
- H3C12 (H3 clustered histone 12)
- HMG20B (high mobility group 20B)
- HS3ST1 (heparan sulfate-glucosamine 3-sulfotransferase 1)
- HSP90AB1 (heat shock protein 90 alpha family class B member 1)
- HSPG2 (heparan sulfate proteoglycan 2)
- HSPH1 (heat shock protein family H (Hsp110) member 1)
- ICAM3 (intercellular adhesion molecule 3)
- IGHM (immunoglobulin heavy constant mu)
- IPO13 (importin 13)
- KCNJ16 (potassium inwardly rectifying channel subfamily J member 16)
- LPGAT1 (lysophosphatidylglycerol acyltransferase 1)
- MBNL1 (muscleblind like splicing regulator 1)
- NOTCH1 (notch receptor 1)
- NQO2 (N-ribosyldihydronicotinamide:quinone dehydrogenase 2)
- NR2E3 (nuclear receptor subfamily 2 group E member 3)
- NREP (neuronal regeneration related protein)
- NRIP2 (nuclear receptor interacting protein 2)
- NRIP3 (nuclear receptor interacting protein 3)
- PCLAF (PCNA clamp associated factor)
- PLXNA1 (plexin A1)
- PODXL (podocalyxin like)
- PPP1R14B (protein phosphatase 1 regulatory inhibitor subunit 14B)
- PRR5 (proline rich 5)
- PTK2 (protein tyrosine kinase 2)
- PTPRC (protein tyrosine phosphatase receptor type C)
- RFPL2 (ret finger protein like 2)
- RFX1 (regulatory factor X1)
- RFX5 (regulatory factor X5)
- RIOX1 (ribosomal oxygenase 1)
- SESN1 (sestrin 1)
- SIKE1 (suppressor of IKBKE 1)
- SLC22A5 (solute carrier family 22 member 5)
- SLC30A10 (solute carrier family 30 member 10)
- SLC38A6 (solute carrier family 38 member 6)
- SLC38A7 (solute carrier family 38 member 7)
- SMNDC1 (survival motor neuron domain containing 1)
- SNAPC3 (small nuclear RNA activating complex polypeptide 3)
- SPINK2 (serine peptidase inhibitor Kazal type 2)
- SPPL2B (signal peptide peptidase like 2B)
- SQLE (squalene epoxidase)
- SRGN (serglycin)
- SSTR3 (somatostatin receptor 3)
- TLK2 (tousled like kinase 2)
- TNIP1 (TNFAIP3 interacting protein 1)
- URI1 (URI1 prefoldin like chaperone)
- ZNF10 (zinc finger protein 10)
